Organism: Homo sapiens
Source: Enrichr library LINCS L1000 Chem Pert
Set type: genes differentially expressed after treatment with a drug or compound
Resource: https://clue.io/

Up-regulated or higher (124):
ABLIM1 ACTA2 ACTG2 AKAP8L ARHGEF2 ASNS ATF3 BCL3 BIK BIRC3 BTG2 CARS1 CCN1 CCND2 CCNG2 CDKN1A CGRRF1 CHD1 CXCL13 CYFIP2 DACH1 DDAH1 DDB2 DDIT3 DNAJB2
DUSP1 DUSP10 DUSP14 DUSP5 EGR1 EGR2 EGR3 EMX2 F13A1 FAM13B FAS FDXR FHL2 FOLR1 FOSB FOXO1 GABARAPL1 GADD45A GADD45B GALC GDF15 GNAS GPRC5A GSE1 GSN
HES1 HIPK1 HLA-DQA1 ID2 IFI44L IFI6 IFRD1 IGF1R IGFBP5 INPP1 ISG15 JUNB KDM5A KDM5B KLF9 KLHL24 LGR5 LHFPL6 LPXN LY75 MAFF MIR22HG MS4A1 MYO6 N4BP2L2
NEAT1 NFAT5 NR4A3 PEG3 PER2 PHLDA2 PJA2 PMAIP1 PPFIBP2 PPM1D PTBP2 RAB11FIP2 RAB29 RAB9A RABGAP1 RB1CC1 RCOR3 RELB RIOK3 RNMT RPS27L RRP8 SERPINB5 SESN1 SLC16A6
SOX9 SRSF11 STAT1 STK26 STX1A SULF1 SWAP70 SYNE1 TAF1D TESC TEX10 TIGAR TIPARP TMEM47 TNFRSF10B TOX3 TRIM22 TSC22D3 TSPAN8 TUFT1 XBP1 ZBTB18 ZMAT3 ZNF274

Down-regulated or lower (80):
- PIMREG (PICALM interacting mitotic regulator)
- FGG (fibrinogen gamma chain)
- UBE2C (ubiquitin conjugating enzyme E2 C)
- LMNB1 (lamin B1)
- ASPM (assembly factor for spindle microtubules)
- LAMB1 (laminin subunit beta 1)
- CCNA2 (cyclin A2)
- MATN2 (matrilin 2)
- CYP4B1 (cytochrome P450 family 4 subfamily B member 1)
- EMP2 (epithelial membrane protein 2)
- CRABP2 (cellular retinoic acid binding protein 2)
- SFRP1 (secreted frizzled related protein 1)
- CD36 (CD36 molecule (CD36 blood group))
- KIF20A (kinesin family member 20A)
- NETO2 (neuropilin and tolloid like 2)
- LGALS3BP (galectin 3 binding protein)
- BACE2 (beta-secretase 2)
- PTPRZ1 (protein tyrosine phosphatase receptor type Z1)
- S100A9 (S100 calcium binding protein A9)
- AKR1C1 (aldo-keto reductase family 1 member C1)
- POLE2 (DNA polymerase epsilon 2, accessory subunit)
- AKR1C3 (aldo-keto reductase family 1 member C3)
- LEF1 (lymphoid enhancer binding factor 1)
- TMEM109 (transmembrane protein 109)
- KIF18B (kinesin family member 18B)
- SNX10 (sorting nexin 10)
- PBK (PDZ binding kinase)
- PLK1 (polo like kinase 1)
- TPSAB1 (tryptase alpha/beta 1)
- MYH10 (myosin heavy chain 10)
- ANPEP (alanyl aminopeptidase, membrane)
- LAPTM4B (lysosomal protein transmembrane 4 beta)
- CCND1 (cyclin D1)
- ERBB3 (erb-b2 receptor tyrosine kinase 3)
- TPSB2 (tryptase beta 2)
- COL4A2 (collagen type IV alpha 2 chain)
- PECAM1 (platelet and endothelial cell adhesion molecule 1)
- PGM1 (phosphoglucomutase 1)
- NTS (neurotensin)
- MEX3D (mex-3 RNA binding family member D)
- CCNF (cyclin F)
- S100A8 (S100 calcium binding protein A8)
- NID1 (nidogen 1)
- NMU (neuromedin U)
- S100A10 (S100 calcium binding protein A10)
- SPARC (secreted protein acidic and cysteine rich)
- FCER1A (Fc epsilon receptor Ia)
- COL4A1 (collagen type IV alpha 1 chain)
- DCK (deoxycytidine kinase)
- AKT1 (AKT serine/threonine kinase 1)
- HPGD (15-hydroxyprostaglandin dehydrogenase)
- PRKCA (protein kinase C alpha)
- PPP2R5E (protein phosphatase 2 regulatory subunit B'epsilon)
- SERPINE2 (serpin family E member 2)
- TCF3 (transcription factor 3)
- AKR1C2 (aldo-keto reductase family 1 member C2)
- SDC1 (syndecan 1)
- LYZ (lysozyme)
- WWTR1 (WW domain containing transcription regulator 1)
- TUBB (tubulin beta class I)
- VCAN (versican)
- STMN1 (stathmin 1)
- HMGB3 (high mobility group box 3)
- TM4SF1 (transmembrane 4 L six family member 1)
- MCM6 (minichromosome maintenance complex component 6)
- SHCBP1 (SHC binding and spindle associated 1)
- DLGAP5 (DLG associated protein 5)
- GNAQ (G protein subunit alpha q)
- S100A12 (S100 calcium binding protein A12)
- TSPAN3 (tetraspanin 3)
- COL5A2 (collagen type V alpha 2 chain)
- FAM3C (FAM3 metabolism regulating signaling molecule C)
- IMPA2 (inositol monophosphatase 2)
- CCNE2 (cyclin E2)
- COL1A2 (collagen type I alpha 2 chain)
- CPB1 (carboxypeptidase B1)
- AKR1B10 (aldo-keto reductase family 1 member B10)
- TOP2A (DNA topoisomerase II alpha)
- FXYD5 (FXYD domain containing ion transport regulator 5)
- BIRC5 (baculoviral IAP repeat containing 5)

Gene set: LJP008 A375 24H-C646-10
